Set: CPC001 PC3 6H-homoharringtonine-10.0
Species: Homo sapiens
Database: Enrichr library LINCS L1000 Chem Pert
Set type: genes differentially expressed after treatment with a drug or compound
Resource: https://clue.io/

Up-regulated or higher (220):
AZIN1, CDKN1C, LAP3, ADRA2A, CGGBP1, GGCX, CCL5, ARID5B, SYK, DNAAF2, HNRNPH3, ARHGEF17, ATF1, EZH2, FAM120A, IFNA2, SZRD1, THEMIS2, CLCA1, C1orf116, CA4, CALM1, CACNG5, SMC1A, CEP104,
ENPP1, GYPA, CD4, AURKA, CCND2, KAT8, BIN1, EN2, GGA2, EDEM3, AMDHD2, TMCO1, NEDD4L, EIF1AX, ABCD3, DHRS7, ATP1A1, ABCF2, CCR9, HMGA2, KDM3A, CACNG4, NOX4, ABR, UTP14A,
PGM5, CLDN7, DPM2, IMPG1, CST8, EHMT1, GABRB3, CASP6, CENPF, SMYD3, KLHDC8A, NRCAM, AQP1, FTSJ1, CTRL, CYP1A2, HNF4G, ADRA2B, GPR22, PRAMEF11, PCK2, RAD50, DSTN, APOOL, PWP1,
ELF5, EMC7, BID, GALNS, RAMP2, HNF4A, CRYGB, SMNDC1, LAMA2, PRCP, PAGR1, CAPN10, CXCR5, DYRK2, ITPKA, PSIP1, HDAC6, CERS4, CRYGA, PTPRF, COL2A1, C11orf71, PKP3, EIF4EBP2, TAF1D,
ARHGAP35, ARSD, RASL12, P4HA2, FAM174C, UGCG, FMO2, BAG4, GPC1, CCDC6, HTATSF1, ATP11A, ZNF132, ATXN10, ALDH7A1, GCAT, TM9SF1, H2BC4, PPIL2, NPHP4, GZMA, DGCR11, FBXL12, HLA-DRA, CYSLTR2,
BCL7C, FRY, GRM5, ARL2BP, EPB41L2, NOS3, KIR3DL1, RAB3GAP2, CALU, BBS9, ATP5F1D, OR2B2, TRAPPC3, BAP1, NR1H2, SHB, ODR4, ESR1, EPHA3, SEC23A, ATP2C1, CDC14B, AKR1C1, ADAMTS7, JPT2,
NPR2, INKA2, COPZ2, HOMER2, CCDC59, ERAP1, NPM1, CHD8, EIF4E, GNAT1, LOXL3, TSKU, UBQLN2, GPR107, AKR1B1, ATP2B3, HTT, CYP3A7, POLR1C, H4C4, CCDC86, ADAM11, EN1, UBE2C, ITGB6,
CLIP1, ITGB5, NABP1, AOX1, AGO2, EI24, GOLGA2, SPAG7, PHKB, PAX8, DLGAP2, DYSF, KRT10, NRTN, AP2S1, EFHD1, ALDH3A2, EHD2, ARHGAP33, ADCYAP1, FOXF1, CLN8, RNF167, NUDT7, FOXC2,
CD244, FZD3, CRYGC, CD40, TAF1A, CASP10, QKI, TNNT1, IPO9, G6PC2, HS2ST1, CXCR4, SPACA9, CHD7, HEMK1, PSMD9, SORBS3, CARMIL1, LRPAP1, ITPR1

Down-regulated or lower (129):
DYNC2LI1 DKFZP434A062 CNPPD1 SBSPON FOXM1 DBR1 IDUA PMM2 CD8A RETREG2 HLF IFT122 ST3GAL6 BRD4 HLTF CTNNA1 CENPC PMPCA CADM4 KIF18A LHX2 AHNAK LINC01565 TCEA2 CREB1
CD74 CD55 EPS15 ASB4 ATP6V0A2 COPB2 ABCA2 AAGAB BTBD3 CR2 WDTC1 KNL1 CACTIN CD86 EPHB1 DICER1 CEACAM5 VCAN EGFR GJB5 PDLIM1 TRIM2 AMZ2 H3C12 OLFML2B
CLASP2 CCDC81 ITGB3 ABCF3 CAPZA2 COL11A2 IFNA14 GNA15 ATP2A3 ACAA1 APOA1 CRK ERAL1 RPL39L CLCN4 APBA1 RNMT C6orf47 GTF2H3 ZNF287 GH1 BIRC2 PTPRC SINHCAF DAP
GAPDH NR0B2 ZNF451 CDC25C CASC3 HEBP1 ELP4 MAPKAPK2 FZD1 NCK2 EED CCND2 DNAJC7 YJU2 CD52 FKBP1A CDKL3 CUL3 ADCY2 PNLIPRP2 FBXL6 NEU2 CHKA DTNB KAZN
ASS1 GTF2IRD1 DYRK1B NR0B1 BGN ARL3 BCKDHB STAT3 HMGN5 GNA11 DOC2B HOXA11 NR2F6 ADRA1A NUP42 RUVBL1 FARSA BRD3OS NPBWR2 IL21R PAPPA2 GTF3A EVA1B C2orf68 BBS4
GSDME GABRR2 ASB8 CABP5
